Organism: Homo sapiens
Source: KnockTF
Method: differential expression after knockdown or knockout of a transcription factor or cofactor; direction is not given

Most changed genes, in the source's order (500):
DKK1, NEUROD6, TAGLN, LOX, TNFAIP6, CCK, FOS, MMP1, PRKCB, RFTN1, SV2B, HMOX1, GAS1, PMP22, STARD13, DLGAP5, OLFML3, CXCL14, GREM1, BCL11B, NQO1, HSD17B2, TRPM4, ARHGAP29, FSTL1,
MCM10, DUSP5, RPS6KA2, KIT, TPM1, DEPDC1, PPP1R1A, NCAPD2, ASRGL1, CENPM, PCP4, SLC26A2, CDKN1A, PTX3, ASPM, CDKN3, NR0B1, PIMREG, CYRIA, JCAD, ASF1B, PKP1, MMP2, PENK, PRIM1,
CCN1, PBK, COL3A1, NUSAP1, RHOH, HTRA1, LYPD1, OIP5, NMU, G6PD, FOSL1, FHL1, CRYBG1, CCN2, NRDC, NID2, ESPL1, EPHA2, GRP, TRAM2, TTK, ACP3, HEY1, COL5A1, CLEC11A,
THBS1, BIRC5, CEP55, PTPRE, COL4A1, TNFRSF12A, KIF2C, FANCG, NPTX2, POLA1, TROAP, TOP2A, CDT1, SPOCK1, POLD3, TPX2, MCM4, GPC4, FCGRT, TK1, DNAJC12, NEMP1, NUAK1, CDCA3, CCL2,
AMIGO2, SPARCL1, CRYAB, COL4A2, GPNMB, NCAPG2, SLC37A4, KIF14, PDSS1, FJX1, PPIC, NUPR1, THOC6, NLGN4X, CCND2, CKAP2, TNFRSF10D, CDK1, EXO1, NDST4, GSTM4, SLC2A3, FHL2, SPRY1, NUDT1,
LHFPL6, DTYMK, AMOTL2, LRIG1, FANCI, NRGN, SLC30A1, CHAF1A, CHRNA5, DHRS3, PTPRG, PEG10, VCAN, ENPP2, LIG1, GASK1B, STEAP1, CBR3, FOXD1, BUB1B, FBXO5, ADM, RNASET2, IGFBP3, F2R,
FOXM1, RASL11B, CAVIN1, STC1, CDC6, GBE1, ATAD2, ALX1, KLF2, POU3F2, RAD54B, GLB1L2, RRM1, ENDOG, MFAP4, PSRC1, GNA14, HAPLN1, SEL1L3, GDF15, H2BC12, FAM111A, GSTM1, SLC7A11, RHOB,
GSTM2, GNAI1, BAHCC1, ALDH1A1, SERPINE2, CSRP2, BCAT1, CDC45, DOK5, RAI14, QSOX1, PTGER3, FZD1, OBI1, TGFBI, BLM, PPP1R15A, ANOS1, SH3BGRL3, IMPA2, SPAG5, LPL, ZYX, SLC29A1, GINS1,
ZDHHC3, HJURP, ELOVL2, NEU1, MCM2, DUSP6, POU4F1, MAD2L1, ABHD6, LDB2, LBH, THYN1, DHCR24, CASP8AP2, LTBP1, ENC1, SULT1A1, ACTA2, DKK2, LRP10, FAT1, NMI, PRR5L, SEPTIN8, KIF18B,
RND3, ORC1, SOX4, NEIL3, SPRY2, NCAPG, PCSK2, GADD45A, FXYD5, RNF141, TMEM177, TAF5, ITGB3BP, SNAI2, LAMB1, NEK2, CCNA2, RPIA, SORD, EMP2, ECT2, NPY, MMP10, IGF2R, GYS1,
TSC22D3, CYP26B1, TACC3, INCENP, UBR7, L1TD1, GCHFR, PDP1, GAB2, COL18A1, CNN2, GLCE, DDAH2, DDIT4, TENT5A, MARCKS, CDC37L1, CEBPB, VLDLR, RACGAP1, CCND1, RNASEH2A, RHOD, RAMP2, POLE2,
S100P, TXNRD1, RFC3, DRAM1, SPC25, ASS1, SH2B3, RMI1, HMGA2, ADORA2B, NCAPH, SH3YL1, SMAGP, FERMT2, DUT, PRC1, UGDH, SH3BP4, SLC25A21, P3H1, TM6SF1, MME, YPEL5, SOX11, KIF23,
NT5E, HLA-DPB1, CCNE2, FNBP1, PMVK, FGF13, GATA6, S100PBP, MKI67, WARS1, TFPI, RANGRF, KIF18A, THAP10, USP1, RAB31, DLEU2, BATF3, VRK1, DDB2, ADRA1D, CDC20, RGS16, MRPL35, NEFL,
DTL, ALG6, NEFM, LIN7A, MEIS1, ELN, SLC17A5, C1orf54, RGS2, TCF7L1, CDC25B, CTH, NUP85, UBE2C, CLUL1, DEF8, MCM6, LMNB1, CAV1, BDH1, FTH1, CCNB2, JAG1, MID1, CDC7,
C5orf15, TRIM16, TNFRSF21, HADH, ARHGAP17, PCDH17, CDC42EP3, POGLUT2, PCDH8, GLG1, NES, MAP1LC3B, MCM3, TCF7L2, GNS, DNAJC9, IL13RA1, TNFRSF10B, RSBN1, XBP1, RPA2, PBXIP1, PAX6, MSC, FEN1,
DCLRE1A, TSPYL4, HSPA5, UPP1, BARD1, HNRNPU, TPSAB1, SDC2, SMURF2, LANCL1, RIT1, FBN2, INSM1, NXN, JAKMIP2, IGFBP7, DCTPP1, EFNB1, STX3, PTGS2, CLEC2B, ZMAT3, FRZB, AKAP7, AURKB,
RFC5, GFPT1, RFC4, MSX2, PNMA8A, NIT1, BOLA1, MDK, ATP5MC1, PXDN, TMEM106C, TLE2, PRNP, SAV1, ATP1A1, HAP1, KCTD12, NDRG1, EPAS1, SEC61A1, DPYSL3, CTSC, RHOC, RCAN1, OCLN,
DENND2B, RAD51AP1, VAT1, MMP3, NAV2, GPR137B, CDCA8, BAMBI, NDC80, MFAP2, NQO2, MCM5, USP13, TRAF4, GRK5, MELK, TNS3, DUSP3, TLN2, MRPS27, BACH2, HIRIP3, STC2, CDKN2C, DNAJB1,
SERPINH1, PRSS23, GCLM, ACTN1, TIMP2, NELL2, FLNC, TFDP1, VIM, IER3, SLC7A5, POP1, FAS, MEST, JAK1, TUBG1, DLEU1, COG7, TM4SF1, SLC23A2, MYBL2, RRM2, MT2A, POLD1, NIF3L1,
MSL1, POLA2, RAB3B, RBM14, IL32, DCXR, BCHE, PIGP, TEAD1, MANBA, SYT1, NEDD9, SLC38A1, YAP1, CTSA, GAMT, TOE1, IPO5, CAD, MAP1B, TLE4, ALDH2, ABHD10, CENPF, POLR2D

Perturbed factor: FLI1 (DataSet_01_12)
